# CPC006 HA1E 6H-manumycin a-10.0

Organism: Homo sapiens
Source: Enrichr library LINCS L1000 Chem Pert
Set type: genes differentially expressed after treatment with a drug or compound
Resource: https://clue.io/

Up-regulated or higher (135):
- FN1 (fibronectin 1)
- EN1 (engrailed homeobox 1)
- PLCB3 (phospholipase C beta 3)
- ATP6V0A1 (ATPase H+ transporting V0 subunit a1)
- PHGDH (phosphoglycerate dehydrogenase)
- PTK2B (protein tyrosine kinase 2 beta)
- CDC14A (cell division cycle 14A)
- RGS10 (regulator of G protein signaling 10)
- PTPRJ (protein tyrosine phosphatase receptor type J)
- TBC1D1 (TBC1 domain family member 1)
- NOX4 (NADPH oxidase 4)
- ARHGAP35 (Rho GTPase activating protein 35)
- GRIK1 (glutamate ionotropic receptor kainate type subunit 1)
- NR2F6 (nuclear receptor subfamily 2 group F member 6)
- IGFBP1 (insulin like growth factor binding protein 1)
- ALDH3A1 (aldehyde dehydrogenase 3 family member A1)
- GPR22 (G protein-coupled receptor 22)
- HDAC6 (histone deacetylase 6)
- ITGA10 (integrin subunit alpha 10)
- BRD3OS (BRD3 opposite strand)
- WASHC3 (WASH complex subunit 3)
- IQCH (IQ motif containing H)
- TCP10L3 (t-complex 10 like 3 (pseudogene))
- AOX1 (aldehyde oxidase 1)
- SPICE1 (spindle and centriole associated protein 1)
- PSMB5 (proteasome 20S subunit beta 5)
- TRAPPC3 (trafficking protein particle complex subunit 3)
- NFIB (nuclear factor I B)
- KDM4A (lysine demethylase 4A)
- CPNE6 (copine 6)
- ACD (ACD shelterin complex subunit and telomerase recruitment factor)
- ADAMTS7 (ADAM metallopeptidase with thrombospondin type 1 motif 7)
- PTPRF (protein tyrosine phosphatase receptor type F)
- PLXNB2 (plexin B2)
- NPBWR2 (neuropeptides B and W receptor 2)
- SIGLEC8 (sialic acid binding Ig like lectin 8)
- GAPDH (glyceraldehyde-3-phosphate dehydrogenase)
- MELK (maternal embryonic leucine zipper kinase)
- CD44 (CD44 molecule (IN blood group))
- REEP4 (receptor accessory protein 4)
- HAVCR1 (hepatitis A virus cellular receptor 1)
- DAP (death associated protein)
- LDLRAP1 (low density lipoprotein receptor adaptor protein 1)
- REEP5 (receptor accessory protein 5)
- INVS (inversin)
- NREP (neuronal regeneration related protein)
- CA4 (carbonic anhydrase 4)
- C5 (complement C5)
- DDX31 (DEAD-box helicase 31)
- TANK (TRAF family member associated NFKB activator)
- JUN (Jun proto-oncogene, AP-1 transcription factor subunit)
- RENBP (renin binding protein)
- MCTP1 (multiple C2 and transmembrane domain containing 1)
- EPS8 (EGFR pathway substrate 8, signaling adaptor)
- ADH5 (alcohol dehydrogenase 5 (class III), chi polypeptide)
- ACTB (actin beta)
- GCLC (glutamate-cysteine ligase catalytic subunit)
- ZNF586 (zinc finger protein 586)
- PAX4 (paired box 4)
- CEP76 (centrosomal protein 76)
- GUF1 (GTP binding elongation factor GUF1)
- CCR9 (C-C motif chemokine receptor 9)
- ARHGAP33 (Rho GTPase activating protein 33)
- IL17RC (interleukin 17 receptor C)
- CPOX (coproporphyrinogen oxidase)
- KIF18B (kinesin family member 18B)
- KDM4C (lysine demethylase 4C)
- TGFB2 (transforming growth factor beta 2)
- JPT2 (Jupiter microtubule associated homolog 2)
- AURKA (aurora kinase A)
- GTF2E2 (general transcription factor IIE subunit 2)
- NFKBIB (NFKB inhibitor beta)
- PTMA (prothymosin alpha)
- AASS (aminoadipate-semialdehyde synthase)
- GTF3C2 (general transcription factor IIIC subunit 2)
- C11orf71 (chromosome 11 open reading frame 71)
- ST3GAL6 (ST3 beta-galactoside alpha-2,3-sialyltransferase 6)
- CLCNKB (chloride voltage-gated channel Kb)
- KLHL26 (kelch like family member 26)
- PLCE1 (phospholipase C epsilon 1)
- RBFOX1 (RNA binding fox-1 homolog 1)
- PRAF2 (PRA1 domain family member 2)
- ITCH (itchy E3 ubiquitin protein ligase)
- NRXN2 (neurexin 2)
- IL16 (interleukin 16)
- PRC1 (protein regulator of cytokinesis 1)
- DTNA (dystrobrevin alpha)
- ITGB3 (integrin subunit beta 3)
- NR4A2 (nuclear receptor subfamily 4 group A member 2)
- MDN1 (midasin AAA ATPase 1)
- RFC5 (replication factor C subunit 5)
- EI24 (EI24 autophagy associated transmembrane protein)
- ENTREP3 (endosomal transmembrane epsin interactor 3)
- TMPRSS3 (transmembrane serine protease 3)
- NOS2 (nitric oxide synthase 2)
- HSPH1 (heat shock protein family H (Hsp110) member 1)
- KIAA0894
- CYP2A7P1 (cytochrome P450 family 2 subfamily A member 7 pseudogene 1)
- PPP2R2D (protein phosphatase 2 regulatory subunit Bdelta)
- CPD (carboxypeptidase D)
- TJAP1 (tight junction associated protein 1)
- RARB (retinoic acid receptor beta)
- PMEPA1 (prostate transmembrane protein, androgen induced 1)
- ALDH3A2 (aldehyde dehydrogenase 3 family member A2)
- TADA3 (transcriptional adaptor 3)
- PMP22 (peripheral myelin protein 22)
- PRCP (prolylcarboxypeptidase)
- DPF2 (double PHD fingers 2)
- ITGBL1 (integrin subunit beta like 1)
- PBX1 (PBX homeobox 1)
- CALU (calumenin)
- BSPRY (B-box and SPRY domain containing)
- HSP90B1 (heat shock protein 90 beta family member 1)
- YIPF1 (Yip1 domain family member 1)
- TAPBPL (TAP binding protein like)
- HNRNPA3 (heterogeneous nuclear ribonucleoprotein A3)
- ITPK1 (inositol-tetrakisphosphate 1-kinase)
- PATJ (PATJ crumbs cell polarity complex component)
- IGHM (immunoglobulin heavy constant mu)
- DTNB (dystrobrevin beta)
- PTPN21 (protein tyrosine phosphatase non-receptor type 21)
- PMPCA (peptidase, mitochondrial processing subunit alpha)
- HEMK1 (HemK methyltransferase 1, mitochondrial release factors N(5)-glutamine)
- RNF34 (ring finger protein 34)
- CCDC59 (coiled-coil domain containing 59)
- NCAPD2 (non-SMC condensin I complex subunit D2)
- SMYD3 (SET and MYND domain containing 3)
- NPEPL1 (aminopeptidase like 1)
- SNX3 (sorting nexin 3)
- MLEC (malectin)
- CTF1 (cardiotrophin 1)
- DICER1 (dicer 1, ribonuclease III)
- FOXC2 (forkhead box C2)
- LAP3 (leucine aminopeptidase 3)
- AKAP8L (A-kinase anchoring protein 8 like)

Down-regulated or lower (38):
ARTN, ASAP3, ASIC2, BAD, BHMT2, BID, BUB1, CACNB1, CEP83, CEP97, CGREF1, CLINT1, CNOT4, CPS1, CPS1-IT1, CRYZ, CSPG4, DDX5, DENR, DHRS2, EGFR, ESRRA, EVA1B, GAB2, GAPDH,
GRK3, HDLBP, HSD17B12, IARS2, NR1H2, OPLAH, PLA2G15, PUM2, RFX5, SATB1, SKP1, TP53BP1, TSPAN3
